Organism: Homo sapiens
Source: Enrichr library LINCS L1000 Chem Pert
Set type: genes differentially expressed after treatment with a drug or compound
Resource: https://clue.io/

Up-regulated or higher (70):
POLR1HASP, ZP2, HSPH1, ADGRE5, ABCF2, PAPPA2, CRIPT, CNOT6, PUM2, CCHCR1, ZNF93, CTF1, DPYSL4, HOXA11, DSG2, ZRSR2, EAF2, SOX11, ZNRF4, GSDME, ADRA1A, REEP4, CD86, PPIG, CD7,
ATXN10, PTK2B, ZYX, RREB1, BTNL2, CD27, AHNAK, ATG9A, NPEPL1, ECEL1, MELK, CNPPD1, PRB1, CLEC7A, ELK4, ARID4B, ZNF839, CACYBP, DTNA, ATXN7L1, RPA1, ARHGAP33, IGFBP1, IGFBP2, PKLR,
EIF5A, ABHD2, ZSCAN12, ZNF84, ITGA2B, HNRNPH2, HTRA1, GP2, BBS4, CD8A, OXA1L, CREB3L1, HTR2C, IGHM, DNAH17, DEXI, HAVCR1, RASGRF1, APBA1, APEH

Down-regulated or lower (28):
- AAGAB (alpha and gamma adaptin binding protein)
- ACO2 (aconitase 2)
- ADCK2 (aarF domain containing kinase 2)
- AFF1 (ALF transcription elongation factor 1)
- ASGR2 (asialoglycoprotein receptor 2)
- ATP6AP2 (ATPase H+ transporting accessory protein 2)
- CALU (calumenin)
- CD33 (CD33 molecule)
- CDKN1A (cyclin dependent kinase inhibitor 1A)
- CEBPD (CCAAT enhancer binding protein delta)
- CLDN18 (claudin 18)
- CPNE3 (copine 3)
- CTTN (cortactin)
- CYP3A43 (cytochrome P450 family 3 subfamily A member 43)
- GINS2 (GINS complex subunit 2)
- GJB3 (gap junction protein beta 3)
- HTR5A (5-hydroxytryptamine receptor 5A)
- IDUA (alpha-L-iduronidase)
- INF2 (inverted formin 2)
- IPPK (inositol-pentakisphosphate 2-kinase)
- KLHL27 (kelch like family member 27)
- MARF1 (meiosis regulator and mRNA stability factor 1)
- MRPL24 (mitochondrial ribosomal protein L24)
- NOX4 (NADPH oxidase 4)
- PLA2G2E (phospholipase A2 group IIE)
- ZWILCH (zwilch kinetochore protein)
- ZXDB (zinc finger X-linked duplicated B)
- ZXDC (ZXD family zinc finger C)

Set: CPC014 A375 6H-p5172-10.0
